ALG3
Homo sapiens, Harmonizome dataset CM4AI KOLF21J CRISPRi Gene Perturbation Atlas

ALG3, alpha-1,3- mannosyltransferase. This gene encodes a member of the ALG3 family. The encoded protein catalyses the addition of the first dol-P-Man derived mannose in an alpha 1,3 linkage to Man5GlcNAc2-PP-Dol. Defects in this gene have been associated with congenital disorder of glycosylation type Id (CDG-Id) characterized by abnormal N-glycosylation. Multiple transcript variants encoding different isoforms have been found for this gene. [provided by RefSeq, Nov 2008] (NCBI Entrez Gene Database, 10195)

Set type: gene perturbation
Association: gene-gene perturbation associations by differential expression of gene A following perturbation of gene B
Measurement: gene expression by RNA-seq

Increased expression (310):
COL7A1, TM4SF4, TMEM151A, SERPINE1, SLC4A9, CLEC19A, SGPP2, APLN, TMEM191C, KCNJ9, PDE7B, PAX9, SLC16A6, EPHX4, C6orf58, PCDHB9, MUC1, C19orf73, IL4I1, FGF22, NPAP1, MS4A4A, GPR162, SLC26A7, SCN2B,
SLC46A3, LRRTM2, HEATR9, CYTIP, PGAM2, TRIM17, XCL1, ASPG, COL15A1, BRICD5, B3GNT6, DIO1, MPZ, PRDM16, RSPH1, TMC3, TMC2, REM1, RNF39, TNFSF4, SPON2, IL18R1, IFI6, PHYHIPL, MYCT1,
ALPK2, OR52E8, BRINP3, ADGB, CA4, DRP2, HCST, MGARP, SHISA7, GLIS1, FAM229A, FABP12, CATSPERH, CLCF1, MAP3K4-AS1, GBP1, RAG2, YIPF7, C2orf72, ALX4, BNC1, KCNQ4, ACTA2, FRG2C, C20orf203,
RDH8, HSPA5, RASD1, LY6K, ALDOB, STYXL2, RPS21-DT, LIPT2-AS1, PRRT1B, C19orf85, LY6L, UBE2L5, TMEM225B, ATP5MGL, ALKAL1, TAFA3, GBA1, RTL9, TBXT, CCDC9B, ARMCX5-GPRASP2, REP15, CBLN3, COL6A6, AGA,
CYP2F1, ERVFRD-1, EDAR, DMP1, PCDHA7, LBHD1, TBX20, SIX3, CCDC110, TMPRSS11A, HLX, IDO2, TMEM235, BCO2, ABO, SLC22A8, TUBA4B, IL16, BEST3, FRK, SAMD15, OOSP1, C3, CACNG2, CCR3,
OVOL3, CYP3A7, HRH1, TRPM1, BATF2, MSR1, SLFN12L, HK3, VMAC, RAD51AP2, SULT2B1, ZNF471, ZFP92, P2RX7, TBC1D21, FCRLB, DEFB134, HHIPL2, SLITRK3, CTSK, GPR68, FADS6, SP100, NUTM2A, VWF,
PLA2G12B, ANKS4B, HRCT1, EBF3, IL19, FAM222A, TMEM139, COX6A2, TRIM55, LCN2, F11, CD248, TDRD10, APOC2, RAB40A, TEKT5, ACOX2, CCL27, TMEM132D, KCNK2, KCNK7, LIME1, CDK20, TSNAXIP1, TEX19,
SMKR1, TREH, TRAM1L1, CNGB1, ASCL3, CRIP2, ADAM12, POPDC2, SLC22A2, TMEM88, HLA-DMB, FOXG1, OXER1, DKK2, ZPBP, ITGAL, BTBD16, PHOX2A, ELMOD1, RBP4, WFDC13, NLRP14, MZB1, PSD2, CD37,
SERPINB2, GPR146, RGS8, MAGEA12, FOXP3, BIN2, OR2H2, KCNH3, SOSTDC1, OR4D1, DISP2, TICAM1, LRRC25, PSMA8, RTN4RL1, GPR150, SOX30, LGALS12, GPR17, MOBP, TEX38, CLNK, PACSIN2, ZNF641, EFNA1,
ACTRT3, BMP4, SMIM10, ZNF250, NPIPA2, PRPH2, ATRN, RAB35, CD38, P2RY1, HSP90B1, TRIM11, ADCYAP1R1, TBC1D20, GPS2, CCDC86, EEFSEC, PHB2, BAAT, SRRM5, ATP5MC3, FAM78A, GADD45B, RABEP1, TSPAN10,
HMGB2, CNEP1R1, FAM219A, GRIN2A, BSN, AKT1, RIPK4, PILRB, PDHA1, GRPR, ELP3, MRPL35, SDF2L1, TCEA1, CANX, CPAMD8, KIDINS220, CFAP300, JPH2, FLNC, ZNF404, RTN2, SLC1A2, LRRC19, TNFSF13B,
KDM3B, MEX3D, MUL1, PLEKHB2, SLC39A14, GNL3, BTN2A2, WDR25, UBE2D3, TALDO1, NUCB2, SLMAP, STEAP1, TBC1D7-LOC100130357, MUTYH, PSPH, DYNLL1, PROSER3, FLOT1, ZBTB8A, EPHA7, FBXW11, TMED7, ZNF451, MSL2,
SHLD1, YIPF1, COLQ, DOCK8, SC5D, YARS1, IPO5, DNMBP, SORD, ANXA5

Decreased expression (149):
- RAMACL (RNA guanine-7 methyltransferase activating subunit like)
- FMO3 (flavin containing dimethylaniline monoxygenase 3)
- GNG11 (G protein subunit gamma 11)
- TTLL2 (tubulin tyrosine ligase like 2)
- OR6A2 (olfactory receptor family 6 subfamily A member 2)
- CACNG5 (calcium voltage-gated channel auxiliary subunit gamma 5)
- VSTM2L (V-set and transmembrane domain containing 2 like)
- TBX19 (T-box transcription factor 19)
- UNC13D (unc-13 homolog D)
- IL2RB (interleukin 2 receptor subunit beta)
- NWD2 (NACHT and WD repeat domain containing 2)
- KCNH1 (potassium voltage-gated channel subfamily H member 1)
- AZU1 (azurocidin 1)
- DNAH6 (dynein axonemal heavy chain 6)
- TMEM81 (transmembrane protein 81)
- CLASP1 (cytoplasmic linker associated protein 1)
- IFI27 (interferon alpha inducible protein 27)
- ALDH1A2 (aldehyde dehydrogenase 1 family member A2)
- ZNF804A (zinc finger protein 804A)
- DPEP1 (dipeptidase 1)
- ZNF492 (zinc finger protein 492)
- SOAT1 (sterol O-acyltransferase 1)
- GPR34 (G protein-coupled receptor 34)
- AANAT (aralkylamine N-acetyltransferase)
- ZNF525 (zinc finger protein 525)
- SLC7A10 (solute carrier family 7 member 10)
- H4C1 (H4 clustered histone 1)
- CARMIL3 (capping protein regulator and myosin 1 linker 3)
- CFAP119 (cilia and flagella associated protein 119)
- NAA30 (N-alpha-acetyltransferase 30, NatC catalytic subunit)
- COL1A1 (collagen type I alpha 1 chain)
- JAG2 (jagged canonical Notch ligand 2)
- CRYAB (crystallin alpha B)
- MAP3K6 (mitogen-activated protein kinase kinase kinase 6)
- ANGPT4 (angiopoietin 4)
- ERAS (ES cell expressed Ras)
- NKX3-1 (NK3 homeobox 1)
- PRH1-TAS2R14 (PRH1-TAS2R14 readthrough)
- NAGPA (N-acetylglucosamine-1-phosphodiester alpha-N-acetylglucosaminidase)
- RAB3IL1 (RAB3A interacting protein like 1)
- C3orf49 (chromosome 3 open reading frame 49)
- FANK1 (fibronectin type III and ankyrin repeat domains 1)
- CNGB3 (cyclic nucleotide gated channel subunit beta 3)
- TAPBPL (TAP binding protein like)
- ZNF547 (zinc finger protein 547)
- ZNF365 (zinc finger protein 365)
- DUSP26 (dual specificity phosphatase 26)
- PIH1D2 (PIH1 domain containing 2)
- ANKRD62 (ankyrin repeat domain 62)
- BAIAP2L2 (BAR/IMD domain containing adaptor protein 2 like 2)
- VEGFC (vascular endothelial growth factor C)
- GUCD1 (guanylyl cyclase domain containing 1)
- RPS6KB2 (ribosomal protein S6 kinase B2)
- LCA5 (lebercilin LCA5)
- KCNK17 (potassium two pore domain channel subfamily K member 17)
- ZNF35 (zinc finger protein 35)
- ENPP1 (ectonucleotide pyrophosphatase/phosphodiesterase 1)
- NUDT16L1 (nudix hydrolase 16 like 1)
- SENP5 (SUMO specific peptidase 5)
- GRIK3 (glutamate ionotropic receptor kainate type subunit 3)
- UBE3D (ubiquitin protein ligase E3D)
- ATXN7L1 (ataxin 7 like 1)
- UROS (uroporphyrinogen III synthase)
- CCDC71L (coiled-coil domain containing 71 like)
- SALL1 (spalt like transcription factor 1)
- HOOK2 (hook microtubule tethering protein 2)
- CCDC142 (coiled-coil domain containing 142)
- BTN3A1 (butyrophilin subfamily 3 member A1)
- CCT6A (chaperonin containing TCP1 subunit 6A)
- COQ3 (coenzyme Q3, methyltransferase)
- SLC30A5 (solute carrier family 30 member 5)
- LUZP2 (leucine zipper protein 2)
- ZNF160 (zinc finger protein 160)
- NPTX1 (neuronal pentraxin 1)
- DCDC2 (doublecortin domain containing 2)
- SIGLEC10 (sialic acid binding Ig like lectin 10)
- NRG4 (neuregulin 4)
- MRPL49 (mitochondrial ribosomal protein L49)
- COLGALT2 (collagen beta(1-O)galactosyltransferase 2)
- NFATC1 (nuclear factor of activated T cells 1)
- ANKRA2 (ankyrin repeat family A member 2)
- DEF6 (DEF6 guanine nucleotide exchange factor)
- PCDHGA5 (protocadherin gamma subfamily A, 5)
- HGH1 (HGH1 cochaperone)
- CHMP4C (charged multivesicular body protein 4C)
- ADAM11 (ADAM metallopeptidase domain 11)
- CR2 (complement C3d receptor 2)
- HSPA12B (heat shock protein family A (Hsp70) member 12B)
- ZMYND8 (zinc finger MYND-type containing 8)
- TAF8 (TATA-box binding protein associated factor 8)
- NAGA (alpha-N-acetylgalactosaminidase)
- SEMA6D (semaphorin 6D)
- SNAI1 (snail family transcriptional repressor 1)
- ZNF83 (zinc finger protein 83)
- PPM1H (protein phosphatase, Mg2+/Mn2+ dependent 1H)
- BICRA (BRD4 interacting chromatin remodeling complex associated protein)
- GALNT4 (polypeptide N-acetylgalactosaminyltransferase 4)
- STPG4 (sperm-tail PG-rich repeat containing 4)
- NUP35 (nucleoporin 35)
- ATP5F1B (ATP synthase F1 subunit beta)
- MAGED2 (MAGE family member D2)
- LARS1 (leucyl-tRNA synthetase 1)
- CAMSAP2 (calmodulin regulated spectrin associated protein family member 2)
- GLA (galactosidase alpha)
- RECK (reversion inducing cysteine rich protein with kazal motifs)
- CAPS2 (calcyphosine 2)
- PHC3 (polyhomeotic homolog 3)
- ASAP3 (ArfGAP with SH3 domain, ankyrin repeat and PH domain 3)
- SMARCA2 (SWI/SNF related BAF chromatin remodeling complex subunit ATPase 2)
- EEF1AKMT4 (EEF1A lysine methyltransferase 4)
- LYRM4 (LYR motif containing 4)
- GAL (galanin and GMAP prepropeptide)
- VCAN (versican)
- AVPI1 (arginine vasopressin induced 1)
- LIG4 (DNA ligase 4)
- ZNF92 (zinc finger protein 92)
- EML4 (EMAP like 4)
- PRPF4 (pre-mRNA splicing tri-snRNP complex factor PRPF4)
- CWF19L1 (CWF19 like cell cycle control factor 1)
- KCP (kielin cysteine rich BMP regulator)
- SPATA16 (spermatogenesis associated 16)
- SLC7A6OS (solute carrier family 7 member 6 opposite strand)
- SESN2 (sestrin 2)
- WDR75 (WD repeat domain 75)
- DDX28 (DEAD-box helicase 28)
- PLA2G4C (phospholipase A2 group IVC)
- ZNF587B (zinc finger protein 587B)
- BDH1 (3-hydroxybutyrate dehydrogenase 1)
- ZNF510 (zinc finger protein 510)
- DENND5A (DENN domain containing 5A)
- ZNF286A (zinc finger protein 286A)
- SYDE1 (synapse defective Rho GTPase activating protein 1)
- AK6 (adenylate kinase 6)
- ANKRD18A (ankyrin repeat domain 18A)
- SDK1 (sidekick cell adhesion molecule 1)
- SDHB (succinate dehydrogenase complex iron sulfur subunit B)
- ZNF770 (zinc finger protein 770)
- FAM78B (family with sequence similarity 78 member B)
- MYLK3 (myosin light chain kinase 3)
- RNF32 (ring finger protein 32)
- FPGT (fucose-1-phosphate guanylyltransferase)
- SMYD2 (SET and MYND domain containing 2)
- CYP11A1 (cytochrome P450 family 11 subfamily A member 1)
- CFAP97 (cilia and flagella associated protein 97)
- MIA3 (MIA SH3 domain ER export factor 3)
- RPS13 (ribosomal protein S13)
- MAGT1 (magnesium transporter 1)
- MTMR7 (myotubularin related protein 7)
- CDKN1A (cyclin dependent kinase inhibitor 1A)
